Organism: Homo sapiens
Source: PROGENy, expression response to pathway perturbation

Most responsive genes, best first:
1. Up: WT1-AS, GPR18, TEC, NPY, RAG2, ZIM3, C17orf99, RHEBL1, TLDC2, KASH5, CALML6, TMEM273, CST7, MS4A1, FLCN, HVCN1, WFDC10A, LIM2, TESPA1, CD1A, ZNRF4, TRIM72, RAB37, BHMT, BRS3, KRT35, KCNA5, ATP5F1E, MYOC, SPINK2, RNF175, TMEM74, CBFA2T3, UAP1L1, TAS2R9, GLIPR1L1, NFAM1, BACH2, NDST3, SLC7A9, IFNLR1, RGSL1, GH1, OVOL3, LCA5L, NLRP9, CD79A, ODAD3, XAB2, OR1D2, ASZ1, MED12L, HTR3C, RFPL3, MS4A5, EPB42, TTC16, VIPR2, FMNL1, SPATA46, VPREB3, ADAMTSL5, LILRA2, STARD13, KLLN, GREP1, GPX2, SELL, PTPRT, ASB12, KIF12, RPL34, ERVH48-1, SLC30A8, GCSAM, CRYGA, SMIM3, UCMA, GUCY2C, TEKTL1, DMBX1, BANK1, RENBP, NDUFB1, PSG11, ATXN3L, EPCIP, ENHO, GNG7, KLK1, IFNA7, CD72, SYS1, RIMBP2, PSD2, KRT25, SLC5A8, RIBC1, CCL17, OR51E1, TMEM258, PRAMEF10, RGL4, CELF6, PAX4, CD5L, LGALS4, PAX1, GNAT3, DRC12, TAS2R13, KRTAP4-3, LINC00313, DNAAF6, COL6A5, CCDC38, CNMD, CTXN3, OR1E1, CHRNA6, NKAIN3, ATCAY, AMELY, HORMAD2, SLC12A5, SFTPD, TULP1, NR1I2, ONECUT3, RHOQ, RIMKLB, LHFPL5, MYRFL, CAPG, IFNW1, LYPD4, SLC18A3, GAS8-AS1, WFDC6, BRI3, HSD3B2, SMG6, INSL3, CPA2, HOXD4, NIBAN3, CCDC81, PTPN23, SCN7A, ASB15, ZNF835, SF3A2, DDI1, CRMP1, TUBA8, BTBD17, CYP2C9, AQP5, PTGER1, TMEM196, ISX, ZNRF1, FHL5, CHAD, IRF2BP1, QRICH2, FAM24A, NEUROD4, MPG, DNMT3L, CFAP107, ALDH5A1, CA5A, SEPTIN12, PLA2G2F, CRYGD, COX6C, GSDME, OR6A2, SPATA16, RIMS3, ASB2, VPS26A, SMYD1, CCDC184, GLRA2, OR6B1, RFX6, LHPP, MINK1, SPRN, MAP7, HRH3, SLC3A1, ASMT, MYCNOS, KRTAP5-8, PLA2G4F, WBP2, EXOC3L2, PLPPR1, USF2, FSD2, NPAS4, HIGD1B, KIF5A, AKAP7, VN1R2, MMP20, MYL2, KCNK17, CECR2, MISP, CELF5, ADAMTS20, UMOD, SCN10A, ODAD2, GALNTL6, NOS2, BRINP2, CLEC14A, OPRM1, ANKRD33, FAM90A1, TGFB1I1, REC114, C3orf20, MPP3, TBC1D29P, SLC17A7, DHH, NCR3, ACMSD, MUC7, ADAM5, TFAP2D, SYN1, KRTAP4-5, COLEC10, RXRA, TSPY1, GAL3ST2, METTL21C, NLRP8, FNDC5, SPATA24, LRP2, DHRSX, LAIR1, CCDC182, NPC2, CLCN1, GNRHR, ILDR1, FAM9A, DNAJC5B, SPINK13, UMODL1-AS1, DYNLT2, KIAA0319, HOXB1, ASTN1, GUCA1A, PHOX2B, PRSS37, CTDNEP1, RXFP2, TBC1D10B, LGMN, RERGL, MGAM2, PROKR2, SLCO1A2, TACR2, OR4D2, LRIT1, KCTD19, IGHD, SRRM4, FOXB1, RP1, AICDA, OBP2B, KYAT1, RAG1, RNF148, HSPA1L, ZNF672, PRPH, PLAC4, HPS1, LRRC31, UNC45B, DRC7, FTHL17, DYRK1A, ZCCHC3, SLC6A1, SCGB3A1, SLC22A24, PAK4, CEACAM4, DEFA5, SPAM1, CD300LF, CYP4F11, CCDC7, GARIN4, TSC22D1, RGS7, TGM3, ART1, PTPRE, OR10A4, OR1J2, SLC22A9, NECTIN3-AS1, TFAP2E, SAG, IL3RA, POU5F2, SLC39A1
2. Down: FRMPD1, WNT8A, TAS2R5, KLHL14, SCNN1D, GNL3L, TMEM259, DMRTC2, NPW, ADAMTS17, AGAP6, LINC03043, WDR97, HTR1F, PDAP1, CCDC28A-AS1, LSM12, DNAJB8, KCNAB3, TLR10, RRP12, OR5K1, STEEP1, VHL, DDX19A, DDX42, AGAP4, MED18, MCCC2, AFMID, RBBP5, QPCTL, CLVS1, ZNF99, TXNL1, FAAP24, NAP1L4, HNRNPH1, PLGLB1, U2AF1, TARS3, GATC, GCSAML, GADL1, AFG3L2, COG2, MSS51, CANX, NTN3, SLC38A1, ANAPC5, SFSWAP, SYDE2, CYFIP1, REXO2, UBE2G2, MFN2, CSNK2A1, SSBP3-AS1, EGFEM1P, MPIG6B, GSC2, CMTM6, PIP5K1A, ZNF276, UBE2D3, KARS1, SET, TEX22, CABS1, RUFY1, IMPG1, SLC10A4, NDUFS1, GPR83, LUC7L, TMED2, FNBP4, CAPRIN1, BEND2, DTNB, ZNF207, GDI2, RAD52, SPATA1, TMPRSS11B, STX16, GCNA, DERL1, RAB35, NCL, IFNA8, OSBP, GLYATL1, RBFOX2, ZFP14, TRBV27, BPNT1, CPSF1, ANKMY1, EFCAB10, PRKRA, KCNH7, AKT1S1, TEKT5, INSL5, CTNNB1, EIF3B, CMA1, PTCD2, MRTO4, HSP90AB1, DDX24, NOC2L, DUSP21, NT5DC4, AGAP9, ARGLU1, ANKS3, EHMT1, ZNF221, HSPD1, ELAVL1, FAF2, ADGB, DNAJC14, FARSB, KCNH1, HSPA5, PCDHAC1, GTF2I, NEUROG2, VARS1, FAM215A, CCT4, TRAPPC3L, MATR3, SPDYE2, PPIB, NLGN4X, TNMD, TP53BP1, ZNF544, COPA, ADAMTSL2, LRRFIP2, PWP1, CHCHD3, OPA3, SART1, NEUROG1, FBXO36, TPM3, SRSF6, SCART1, SRSF4, TSTD2, BLID, APTX, EMC1, PEX5, FAM184B, RPS6KB2, XRCC5, PEX10, PLEKHB2, GALNT8, LILRB5, KICS2, KIF1A, EIF4G1, CRCP, ITGB1BP2, MTHFD1, SUPV3L1, CXCR3, TGFBRAP1

Pathway: Trail